Gene set: AE-38-ZM08_10uM
Species: Homo sapiens
Database: Harmonizome dataset NIBR DRUG-seq U2OS MoA Box Gene Expression Profiles
Description: Dose=10uM (Novartis)
Set type: drug perturbation
Association: gene-drug perturbation associations by differential expression of gene following drug perturbation
Measurement: gene expression by RNA-seq

Increased expression (96):
- C19orf33 (chromosome 19 open reading frame 33)
- FAU (FAU ubiquitin like and ribosomal protein S30 fusion)
- RPS18 (ribosomal protein S18)
- MYL2 (myosin light chain 2)
- RPLP2 (ribosomal protein lateral stalk subunit P2)
- TIMP1 (TIMP metallopeptidase inhibitor 1)
- RPL18A (ribosomal protein L18a)
- ATP6V0B (ATPase H+ transporting V0 subunit b)
- CRYAB (crystallin alpha B)
- RPL28 (ribosomal protein L28)
- UBA52 (ubiquitin A-52 residue ribosomal protein fusion product 1)
- HMGA1 (high mobility group AT-hook 1)
- RPS15 (ribosomal protein S15)
- RPS5 (ribosomal protein S5)
- BLVRB (biliverdin reductase B)
- KRT18 (keratin 18)
- ROMO1 (reactive oxygen species modulator 1)
- UQCR10 (ubiquinol-cytochrome c reductase, complex III subunit X)
- SSR4 (signal sequence receptor subunit 4)
- BLOC1S1 (biogenesis of lysosomal organelles complex 1 subunit 1)
- RPL13A (ribosomal protein L13a)
- UBB (ubiquitin B)
- UPP1 (uridine phosphorylase 1)
- NDUFB11 (NADH:ubiquinone oxidoreductase subunit B11)
- ARPC1B (actin related protein 2/3 complex subunit 1B)
- ELOB (elongin B)
- FTL (ferritin light chain)
- NDUFB7 (NADH:ubiquinone oxidoreductase subunit B7)
- RPL35 (ribosomal protein L35)
- RPL37A (ribosomal protein L37a)
- NDUFA11 (NADH:ubiquinone oxidoreductase subunit A11)
- MZT2B (mitotic spindle organizing protein 2B)
- GSTP1 (glutathione S-transferase pi 1)
- RNASEH2C (ribonuclease H2 subunit C)
- COX5B (cytochrome c oxidase subunit 5B)
- C12orf57 (chromosome 12 open reading frame 57)
- GADD45GIP1 (GADD45G interacting protein 1)
- COX6A1 (cytochrome c oxidase subunit 6A1)
- PSMB6 (proteasome 20S subunit beta 6)
- GUK1 (guanylate kinase 1)
- S100A9 (S100 calcium binding protein A9)
- COX6B1 (cytochrome c oxidase subunit 6B1)
- POLR2I (RNA polymerase II subunit I)
- RPS3 (ribosomal protein S3)
- ZNRD2 (zinc ribbon domain containing 2)
- CST3 (cystatin C)
- TUBB4B (tubulin beta 4B class IVb)
- COX8A (cytochrome c oxidase subunit 8A)
- SCAND1 (SCAN domain containing 1)
- MT2A (metallothionein 2A)
- TRMT112 (tRNA methyltransferase activator subunit 11-2)
- POLR2L (RNA polymerase II, I and III subunit L)
- RPS27 (ribosomal protein S27)
- RPS9 (ribosomal protein S9)
- IFITM3 (interferon induced transmembrane protein 3)
- LGALS1 (galectin 1)
- RPL37 (ribosomal protein L37)
- NDUFS8 (NADH:ubiquinone oxidoreductase core subunit S8)
- ECI1 (enoyl-CoA delta isomerase 1)
- RPL31 (ribosomal protein L31)
- COX7C (cytochrome c oxidase subunit 7C)
- UBC (ubiquitin C)
- RPL32 (ribosomal protein L32)
- TMSB10 (thymosin beta 10)
- IL18 (interleukin 18)
- MFSD2B (MFSD2 lysolipid transporter B, sphingolipid)
- PSMC3 (proteasome 26S subunit, ATPase 3)
- CATSPER1 (cation channel sperm associated 1)
- APOBEC3B (apolipoprotein B mRNA editing enzyme catalytic subunit 3B)
- RPLP0 (ribosomal protein lateral stalk subunit P0)
- RPS17 (ribosomal protein S17)
- RACK1 (receptor for activated C kinase 1)
- MYL12B (myosin light chain 12B)
- VPS28 (VPS28 subunit of ESCRT-I)
- HDAC5 (histone deacetylase 5)
- RPL35A (ribosomal protein L35a)
- RNF145 (ring finger protein 145)
- RUVBL2 (RuvB like AAA ATPase 2)
- NOSIP (nitric oxide synthase interacting protein)
- RHOC (ras homolog family member C)
- IFFO1 (intermediate filament family orphan 1)
- HSD17B10 (hydroxysteroid 17-beta dehydrogenase 10)
- YIF1A (Yip1 interacting factor homolog A, membrane trafficking protein)
- RPS15A (ribosomal protein S15a)
- RPL18 (ribosomal protein L18)
- NME1-NME2 (NME1-NME2 readthrough)
- MRPL13 (mitochondrial ribosomal protein L13)
- RPL41 (ribosomal protein L41)
- NGFR (nerve growth factor receptor)
- RPL15 (ribosomal protein L15)
- RPS2 (ribosomal protein S2)
- NDUFS6 (NADH:ubiquinone oxidoreductase subunit S6)
- RPL8 (ribosomal protein L8)
- TRIP6 (thyroid hormone receptor interactor 6)
- AURKAIP1 (aurora kinase A interacting protein 1)
- ARL9 (ARF like GTPase 9)

Decreased expression (27):
- SCD (stearoyl-CoA desaturase)
- DHCR7 (7-dehydrocholesterol reductase)
- ACTG1 (actin gamma 1)
- FDFT1 (farnesyl-diphosphate farnesyltransferase 1)
- TPM1 (tropomyosin 1)
- ERG28 (ergosterol biosynthesis 28 homolog)
- MSMO1 (methylsterol monooxygenase 1)
- TMSB4X (thymosin beta 4 X-linked)
- POTEF (POTE ankyrin domain family member F)
- SPARC (secreted protein acidic and cysteine rich)
- PEBP1 (phosphatidylethanolamine binding protein 1)
- DHRS2 (dehydrogenase/reductase 2)
- SFPQ (splicing factor proline and glutamine rich)
- HNRNPA2B1 (heterogeneous nuclear ribonucleoprotein A2/B1)
- HMGCS1 (3-hydroxy-3-methylglutaryl-CoA synthase 1)
- PHGDH (phosphoglycerate dehydrogenase)
- CD46 (CD46 molecule)
- GBE1 (1,4-alpha-glucan branching enzyme 1)
- HACD3 (3-hydroxyacyl-CoA dehydratase 3)
- SH3D19 (SH3 domain containing 19)
- KCNK1 (potassium two pore domain channel subfamily K member 1)
- SLF2 (SMC5/6 complex localization factor 2)
- EWSR1 (EWS RNA binding protein 1)
- AP1M2 (adaptor related protein complex 1 subunit mu 2)
- MVK (mevalonate kinase)
- MAGEF1 (MAGE family member F1)
- MTHFD2 (methylenetetrahydrofolate dehydrogenase (NADP+ dependent) 2, methenyltetrahydrofolate cyclohydrolase)
